Radotinib_HS-578T
Homo sapiens, Harmonizome dataset Tahoe Therapeutics Tahoe 100M Perturbation Atlas

Radotinib perturbation in HS-578T cell line (Tahoe Therapeutics)

Set type: drug perturbation
Association: gene-drug perturbation associations by differential expression of gene following drug perturbation
Measurement: gene expression by RNA-seq

Increased expression (100):
- IGFBP3 (insulin like growth factor binding protein 3)
- COL6A3 (collagen type VI alpha 3 chain)
- ERRFI1 (ERBB receptor feedback inhibitor 1)
- VEGFA (vascular endothelial growth factor A)
- COL5A1 (collagen type V alpha 1 chain)
- PLOD2 (procollagen-lysine,2-oxoglutarate 5-dioxygenase 2)
- EXT1 (exostosin glycosyltransferase 1)
- ITGA2 (integrin subunit alpha 2)
- DOCK5 (dedicator of cytokinesis 5)
- STC1 (stanniocalcin 1)
- APP (amyloid beta precursor protein)
- ASPH (aspartate beta-hydroxylase)
- MYH9 (myosin heavy chain 9)
- HIVEP2 (HIVEP zinc finger 2)
- ANXA1 (annexin A1)
- HMGA2 (high mobility group AT-hook 2)
- ZSWIM6 (zinc finger SWIM-type containing 6)
- PPP1R15A (protein phosphatase 1 regulatory subunit 15A)
- FBXL13 (F-box and leucine rich repeat protein 13)
- CDH13 (cadherin 13)
- EFNA5 (ephrin A5)
- HSPA8 (heat shock protein family A (Hsp70) member 8)
- KCNMA1 (potassium calcium-activated channel subfamily M alpha 1)
- RFX8 (regulatory factor X8)
- PLEC (plectin)
- PDE10A (phosphodiesterase 10A)
- GOLGB1 (golgin B1)
- SLC5A3 (solute carrier family 5 member 3)
- GLIS3 (GLIS family zinc finger 3)
- FAM107B (family with sequence similarity 107 member B)
- FAT1 (FAT atypical cadherin 1)
- ANTXR2 (ANTXR cell adhesion molecule 2)
- UBR4 (ubiquitin protein ligase E3 component n-recognin 4)
- NPM1 (nucleophosmin 1)
- EEF2 (eukaryotic translation elongation factor 2)
- RABGEF1 (RAB guanine nucleotide exchange factor 1)
- AGAP1 (ArfGAP with GTPase domain, ankyrin repeat and PH domain 1)
- AGO2 (argonaute RISC catalytic component 2)
- ARHGAP22 (Rho GTPase activating protein 22)
- NAV2 (neuron navigator 2)
- PDIA5 (protein disulfide isomerase family A member 5)
- WWTR1 (WW domain containing transcription regulator 1)
- SMAD3 (SMAD family member 3)
- FMNL2 (formin like 2)
- BTBD9 (BTB domain containing 9)
- EGFR (epidermal growth factor receptor)
- SAFB2 (scaffold attachment factor B2)
- FNIP1 (folliculin interacting protein 1)
- SHB (SH2 domain containing adaptor protein B)
- RASA3 (RAS p21 protein activator 3)
- SIPA1L1 (signal induced proliferation associated 1 like 1)
- MARCHF3 (membrane associated ring-CH-type finger 3)
- JUN (Jun proto-oncogene, AP-1 transcription factor subunit)
- YEATS2 (YEATS domain containing 2)
- RUNX1 (RUNX family transcription factor 1)
- ITPR3 (inositol 1,4,5-trisphosphate receptor type 3)
- NOTCH2 (notch receptor 2)
- SKI (SKI proto-oncogene)
- LIF (LIF interleukin 6 family cytokine)
- EIF4H (eukaryotic translation initiation factor 4H)
- BACE2 (beta-secretase 2)
- SFPQ (splicing factor proline and glutamine rich)
- PMM2 (phosphomannomutase 2)
- BRD2 (bromodomain containing 2)
- PALM2AKAP2 (PALM2 and AKAP2 fusion)
- MAP4K4 (mitogen-activated protein kinase kinase kinase kinase 4)
- SETBP1 (SET binding protein 1)
- FAM219A (family with sequence similarity 219 member A)
- ST3GAL1 (ST3 beta-galactoside alpha-2,3-sialyltransferase 1)
- ANKRD36 (ankyrin repeat domain 36)
- EGR1 (early growth response 1)
- PTPRM (protein tyrosine phosphatase receptor type M)
- MICAL2 (microtubule associated monooxygenase, calponin and LIM domain containing 2)
- ANKH (ANKH inorganic pyrophosphate transport regulator)
- MLF1 (myeloid leukemia factor 1)
- TNS1 (tensin 1)
- PACS1 (phosphofurin acidic cluster sorting protein 1)
- CNOT12 (CCR4-NOT transcription complex subunit 12)
- ZBTB38 (zinc finger and BTB domain containing 38)
- GRB10 (growth factor receptor bound protein 10)
- DPYSL2 (dihydropyrimidinase like 2)
- MYO9B (myosin IXB)
- SUPT6H (SPT6 homolog, histone chaperone and transcription elongation factor)
- UBE3C (ubiquitin protein ligase E3C)
- CHD1 (chromodomain helicase DNA binding protein 1)
- FOS (Fos proto-oncogene, AP-1 transcription factor subunit)
- LAMC2 (laminin subunit gamma 2)
- HIPK2 (homeodomain interacting protein kinase 2)
- SPTAN1 (spectrin alpha, non-erythrocytic 1)
- MACF1 (microtubule actin crosslinking factor 1)
- PLEKHA4 (pleckstrin homology domain containing A4)
- IARS1 (isoleucyl-tRNA synthetase 1)
- RNMT (RNA guanine-7 methyltransferase)
- PJA2 (praja ring finger ubiquitin ligase 2)
- SLC1A1 (solute carrier family 1 member 1)
- SLC6A6 (solute carrier family 6 member 6)
- ZMIZ1 (zinc finger MIZ-type containing 1)
- SPSB1 (splA/ryanodine receptor domain and SOCS box containing 1)
- TNKS (tankyrase)
- TAF1 (TATA-box binding protein associated factor 1)

Decreased expression (100):
- VIM (vimentin)
- SPARC (secreted protein acidic and cysteine rich)
- GAPDH (glyceraldehyde-3-phosphate dehydrogenase)
- COL1A1 (collagen type I alpha 1 chain)
- TMSB10 (thymosin beta 10)
- SERPINE1 (serpin family E member 1)
- COL1A2 (collagen type I alpha 2 chain)
- PABPC1 (poly(A) binding protein cytoplasmic 1)
- TIMP3 (TIMP metallopeptidase inhibitor 3)
- PTMA (prothymosin alpha)
- FTL (ferritin light chain)
- MT2A (metallothionein 2A)
- LGALS1 (galectin 1)
- HSPA5 (heat shock protein family A (Hsp70) member 5)
- IER3 (immediate early response 3)
- MARCKS (myristoylated alanine rich protein kinase C substrate)
- RPS6 (ribosomal protein S6)
- B2M (beta-2-microglobulin)
- TGFBI (transforming growth factor beta induced)
- RPS8 (ribosomal protein S8)
- RPL35A (ribosomal protein L35a)
- CADM1 (cell adhesion molecule 1)
- ENO1 (enolase 1)
- UBC (ubiquitin C)
- S100A9 (S100 calcium binding protein A9)
- TPM4 (tropomyosin 4)
- RPL8 (ribosomal protein L8)
- NDRG1 (N-myc downstream regulated 1)
- HLA-B (major histocompatibility complex, class I, B)
- CALD1 (caldesmon 1)
- S100A6 (S100 calcium binding protein A6)
- MAP1B (microtubule associated protein 1B)
- RPL23 (ribosomal protein L23)
- S100A10 (S100 calcium binding protein A10)
- ANXA2 (annexin A2)
- PFN1 (profilin 1)
- PDIA3 (protein disulfide isomerase family A member 3)
- RPL19 (ribosomal protein L19)
- ALCAM (activated leukocyte cell adhesion molecule)
- ACTG1 (actin gamma 1)
- IFI6 (interferon alpha inducible protein 6)
- P4HB (prolyl 4-hydroxylase subunit beta)
- TMSB4X (thymosin beta 4 X-linked)
- POSTN (periostin)
- RPS19 (ribosomal protein S19)
- YWHAZ (tyrosine 3-monooxygenase/tryptophan 5-monooxygenase activation protein zeta)
- HSP90AA1 (heat shock protein 90 alpha family class A member 1)
- HLA-A (major histocompatibility complex, class I, A)
- CYB5R3 (cytochrome b5 reductase 3)
- TOP2A (DNA topoisomerase II alpha)
- DSTN (destrin, actin depolymerizing factor)
- VCAN (versican)
- FN1 (fibronectin 1)
- COL6A1 (collagen type VI alpha 1 chain)
- CALR (calreticulin)
- TFPI (tissue factor pathway inhibitor)
- PGK1 (phosphoglycerate kinase 1)
- RPS11 (ribosomal protein S11)
- IGFBP7 (insulin like growth factor binding protein 7)
- TPI1 (triosephosphate isomerase 1)
- EIF1 (eukaryotic translation initiation factor 1)
- DPYSL3 (dihydropyrimidinase like 3)
- SLC39A14 (solute carrier family 39 member 14)
- TPM2 (tropomyosin 2)
- HMGA1 (high mobility group AT-hook 1)
- SEPTIN7 (septin 7)
- LOX (lysyl oxidase)
- RPL28 (ribosomal protein L28)
- NUCKS1 (nuclear casein kinase and cyclin dependent kinase substrate 1)
- EDIL3 (EGF like and discoidin domains 3)
- UBR5 (ubiquitin protein ligase E3 component n-recognin 5)
- P4HA1 (prolyl 4-hydroxylase subunit alpha 1)
- RPL12 (ribosomal protein L12)
- QKI (QKI, KH domain containing RNA binding)
- UQCRB (ubiquinol-cytochrome c reductase binding protein)
- SH3BGRL3 (SH3 domain binding glutamate rich protein like 3)
- ZNF292 (zinc finger protein 292)
- RPLP0 (ribosomal protein lateral stalk subunit P0)
- GNAS (GNAS complex locus)
- CALM1 (calmodulin 1)
- RPL18 (ribosomal protein L18)
- RPL11 (ribosomal protein L11)
- TPT1 (tumor protein, translationally-controlled 1)
- CSDE1 (cold shock domain containing E1)
- PSMA7 (proteasome 20S subunit alpha 7)
- SOD2 (superoxide dismutase 2)
- DPYD (dihydropyrimidine dehydrogenase)
- SERPINE2 (serpin family E member 2)
- RPS14 (ribosomal protein S14)
- ADM (adrenomedullin)
- THY1 (Thy-1 cell surface antigen)
- RPLP1 (ribosomal protein lateral stalk subunit P1)
- TAX1BP1 (Tax1 binding protein 1)
- USP3 (ubiquitin specific peptidase 3)
- RACK1 (receptor for activated C kinase 1)
- FAM162A (family with sequence similarity 162 member A)
- RPS12 (ribosomal protein S12)
- WASF2 (WASP family member 2)
- TRAM1 (translocation associated membrane protein 1)
- HILPDA (hypoxia inducible lipid droplet associated)
